Organism: Mus musculus
Source: Enrichr library HDSigDB Mouse 2021
Set type: gene signatures collected for Huntington's disease research
Resource: https://www.hdinhd.org/

Genes (1276):
Stxbp1, P2ry2, Tmem151a, Gbx1, Chrm4, Bcl11b, Mink1, Hivep2, Dlg4, Tgfbr3, Hapln2, Pappa, Kcnab2, Rasgrf2, Lrrc7, Mchr1, Has3, Erf, Hipk4, Fxyd3, Zic1, Cntn4, Scrn1, Rasl10b, Kcnq3,
Ptprn, Agap3, Ano2, Arhgap32, Ryr1, Entpd7, Ubtf, Snca, Rhog, Fgf11, Shb, Elovl6, Itgb4, Pcp4l1, Gpcpd1, Htra1, Avil, Myo3b, Fmnl1, Dapk1, Cdkn1a, Mpp3, Ddx11, Hr, Piezo2,
Pcdhgc5, Gsdme, Sez6l, Nfasc, Spock3, Hs6st3, Prrt2, Trim37, Aqp4, Cic, Myo5c, Chst1, Camk1g, Yjefn3, Gabra1, Tamalin, Oprk1, Pard3, Mapk10, Unc5b, Pvalb, Grin2b, Tnfrsf19, Col6a1, Vat1l,
Dmtn, Desi1, Pknox2, Gpnmb, Slc25a25, Esrrg, Gpr88, Arhgdib, Ppargc1b, Rimbp2, Arc, Baiap2, Tmem140, Inka2, Dcaf6, Atp2b2, Kcnd2, Ankrd50, Akap9, Lgr5, Prox1, Xk, Fbxl16, Tmem38a, Rph3a,
Syngap1, Hapln4, Insig1, Isyna1, Arid5a, Gria4, Plppr1, Fosb, Igf1, Tcerg1l, Flrt3, Prag1, Ddn, Otof, Arl4d, Nab1, Clgn, Gpx3, Stac2, Calm1, Dkk2, Slc17a8, Map6d1, Septin5, Snap25,
Mdm2, Nab2, Atp2a2, Ermn, Chat, Adamts3, Pfkp, Dtnb, Hapln1, Rpgrip1l, Rbms3, Sema3e, Gdpd5, Lrrk2, Itpka, Bcl3, Cebpd, Pdlim3, Atp2b3, Ly6e, Clspn, Nol4l, Fnip1, Cd38, Necab1,
Gng7, Cgnl1, Plp1, Htr1b, Hmgcs1, Lpo, Zfp957, Pm20d1, Mark2, Sytl5, Syt2, Arrdc3, Ifrd1, Crabp2, Gpr12, Eif4e3, Epb41l1, Cyld, Thsd7a, Fgf14, Slc24a2, Fgf9, Fancb, Cabp7, Dlg2,
Wnk4, Shroom2, Cpne5, Pgr, Hey1, Fam78a, Rgs9, Ago4, Slc4a11, Cenpq, Pde1c, Ywhaz, Kcnj5, Phex, Cdh13, Igf2, Nrap, Inpp4b, Dmp1, Rtl5, Adcy9, Smad3, Rem2, Kcnab1, Nrg1,
Plppr5, Dmkn, Ace, Ackr2, Slc25a1, Gsk3b, Il1rap, Gcnt2, Lzts1, Gad1, Mdga1, Arf3, Fam163b, Tmem132c, Egr1, Gad2, Arpp21, Fst, Impg1, Pnkd, Syt7, Lamp5, Grm7, Lrrc32, Gripap1,
Adgrf5, Plxnd1, Dgki, Rasgef1a, Spp1, Tesc, Hpcal1, Rasgrp1, Gsg1l, B3gnt2, Atp2b1, Dlgap2, Thbd, Ptpn5, Syt6, Gabra4, Smarcd3, Cacna1c, Cldn1, Cplx2, Homer1, Rap2a, Gpr155, Rhobtb2, Rspo1,
Acly, Stard10, Cttnbp2, Ccp110, Rspo3, Igfbp5, Inpp5f, Htr2a, Sema7a, Pgam2, Nefm, Efna3, Rab3c, Kcna2, Gbp5, Peg10, Il20ra, Cntnap3, Itga9, Lypd1, Efcc1, Plcb1, Rab40b, Ptk2b, Laptm5,
Cnr1, Hsph1, Lmo2, Lrrc8c, Tppp, Ankrd33b, Crtc1, Micos10, Kcnh4, Rasd2, Zmynd8, Adamts2, Nexn, Plxdc1, Ppp4r4, Rgs14, Kctd16, Hs3st2, Adora2a, Mmp19, Stc1, Col14a1, Usp16, Ccng1, Foxo1,
Caln1, Sack1d, Cox6b2, Slc1a2, Rarb, Ppp1r14a, Grem2, Grid1, Crh, Ubald1, Ppp2r2c, Coro2a, Micall1, Megf11, Dusp26, Tspoap1, Phyhip, Kcnv1, Ranbp2, Srf, Grik2, Gnal, Tmem63a, Rerg, Pex5l,
Abi2, S1pr5, Myom3, Tmem11, Lingo1, Gnb5, Cd68, Vamp1, Zswim6, Crispld1, Ebp, Col6a2, Kcnc3, Edil3, Gbp2b, Cyp26b1, Znfx1, Arhgap27, Dio2, Slc5a7, Mmp17, St6galnac3, Rgs10, Ldlrap1, Ier5l,
Grm1, Prima1, Galnt6, Slc22a3, Kcnip2, Rassf4, Nova2, Igfbp3, Ccdc187, Map1b, Mdga2, Gria2, Ogfrl1, Rasl11b, Dock4, Lrrc10b, Rgs8, Rpl22, Spata13, Slmap, Tenm2, Arhgap33, Zfpm1, Rasgef1b, Sbno1,
Rasgrp2, Map6, Sstr5, Gpr83, Cep128, Slc9a5, Epb41l3, Spata2l, Ctxn1, Mn1, Gpr158, Fnbp1, Ofd1, Trib1, Bhlhe40, Rcan2, Vcan, Slc1a5, Cabp1, Cacna2d2, Bcr, Ahr, Grm4, Sik3, Dusp6,
Ppp1r3c, Myo18a, Stk26, Wdr17, Rida, Il1rapl2, Pxdn, Kcnk13, Cap2, Ap3s1, Gpr26, Plekha5, Grem1, Camkv, Mafb, Phka1, Slc17a6, Kif5c, Opa1, Nptx1, Gria3, Camk2a, Lhx8, Tnfrsf10b, Sphkap,
Prkcz, Lingo2, S100a10, Lrrc8b, Ido1, Plk5, Dgkh, Rab6b, Rps6kl1, Acvr1c, Junb, Ap1s2, Prickle1, Jsrp1, Reln, Aox1, Asb2, Fosl1, Trappc12, Mal, Fam43a, Syt9, Pde1b, Gfod1, Arid3b,
Shc4, Cpne9, Ptchd1, Myh10, Pdpk1, Rin1, Tmod2, Kcnip3, Tuba4a, Pmepa1, Srcin1, Elapor2, Pla2g3, Sqle, Ajap1, Rims1, Kctd6, Cd44, Lzts3, Stx1b, Hpca, Osbpl3, Calm2, Kctd1, Fblim1,
Pde7b, Strn, Galnt17, Dnmt3a, Tmem97, Pi4ka, Elmod1, Ncam2, Pacsin1, Sgpp2, Ldlr, Pou3f1, Camta1, Mpped2, Cpm, Kcna4, Cx3cl1, Arhgef3, Nhsl2, Kcnj2, Tubg2, Jph3, Lcat, Wipf3, Stim2,
Npy, Acap3, Mobp, Fgf12, Prkcb, Scn2b, Arg2, Cartpt, Sec14l3, Fam222a, Hs3st1, Slc7a14, Nrep, Dlx5, Dnajc28, Erc2, Nacad, Rtn4, Gabrd, Npas4, Kcng4, Gpr37, Tram1l1, Osbp2, Klhl2,
Chga, Stambp, Atxn1, Cntn5, Aldh1a7, Scn4b, Fbxo32, Popdc1, Krt10, Atf3, Mfap3l, Plekhd1, Ttc39b, Akt3, Actn2, Prkg2, Sulf2, Mapk4, Pitpnb, Rnf112, Cplx1, Cemip, Nxph3, Cdkl5, Ngfr,
Itga5, Ppp1r9b, Ntrk3, Csnk1g1, Prkce, Slc6a8, Ttll11, Sp7, Cacnb4, Gprin3, Slc8a2, Ankrd34b, Trh, Erlin1, Syne1, Btbd8, Rras, Ldlrad4, Egr3, Npr3, Tmod1, Esrrb, Speg, Npas2, Nmd3,
Plppr4, C2cd2l, Necab2, Myo1d, Tmem121b, Asb11, Tpm1, Ffar3, Cers1, Baz1a, Gucy1b1, Dusp4, Actn1, Dhcr7, Imp4, Tbc1d30, Ptprd, Kif17, Kansl1l, Itpr1, Kcnb1, Cdh22, Ksr2, Crtac1, Sema3c,
Dbndd2, Pld3, Mtcl1, Tph2, Grin1, Pianp, Ptpn7, Ablim2, Fam184b, Slc35d3, Dock5, Nhp2, Pwwp2b, Nefh, Adm, Pde2a, Mcf2, Erich3, Cyrib, Usp53, Dnajc2, Phyhipl, Dpf1, Adra2b, Tmem229b,
Ccdc184, Tnfaip8l3, Mxd1, Psd3, Sik1, Hhip, Kcnc2, Tbc1d8, Them6, Rbfox3, Slc6a6, Myo5b, Dgkz, Cacng2, Jcad, Lpcat4, Unc5a, Kazn, Krt222, Scrt1, Tmeff1, Syt1, Meox1, Rps6ka5, Eno2,
Prkcg, Cyp46a1, Fosl2, Pllp, Senp2, Pcp4, Kash5, Pthlh, Peli1, Serpind1, Sez6, Mtus2, Dlgap4, Enpp5, Vps50, Cntnap2, Rpusd1, Iqsec3, Ccdc92b, Rps6ka4, Lingo3, Otulinl, Socs2, Ankrd29, Cacna1e,
Cyfip2, Reps2, Tpst1, Cep41, Zdhhc14, Diras2, Serpine1, Bzw1, Hsp90b1, Hmgcr, Akap11, Sacs, Ache, Aff3, Slc10a4, Stau2, Rapgef4, Tiam2, Tnfrsf1a, Kcnb2, Nptx2, Rbp4, Osgin1, Gbp7, Camk2b,
Wnt8b, Auts2, Pgbd5, Cd274, Foxg1, Erbb3, Zbtb8a, Ppp1r1b, Trerf1, Lbh, Kdm3a, Fibcd1, Gpc3, Septin7, Pdp1, Ddit4l, Ttc9, Casz1, Anks1b, Adcy5, Adam23, Kcns3, Rap1gap2, Camk2n1, Oprd1,
App, Rxrg, Gpr6, Nkx6-2, Tlcd3a, Nxph1, Nkiras1, Trpc3, Iqsec1, Opcml, Calb2, Syt12, Tle1, Ggct, Ryr3, Txndc9, Mctp1, Rgs4, Igfbp6, Srm, Nupr1, Pip4k2a, Sv2b, Madd, Tlk1,
Runx1t1, Rbfox1, Plch2, Smap1, Tiam1, Gbp11, Wscd2, Osbpl6, Ippk, Npas1, Deptor, Ankrd63, Slc29a4, Smap2, Smpd3, Vip, Kcnab3, Spry1, Arhgap10, Cercam, Nr4a1, Tbc1d4, Cnksr2, Mvd, Pdyn,
Htr1d, Lgi2, Arel1, Dach1, Zfyve28, Galnt18, Sh3pxd2a, Cacnb2, Mas1, Nedd4l, Snrpd3, Epyc, Ramp3, Gask1b, Sf3a2, Htr4, Spock2, Ptchd4, Ngef, Atf6, Gpd1, Scn8a, Fam241a, Shh, Nsdhl,
Nrgn, Slc39a10, Hecw2, Cdk19, Tubb4a, Cacna1h, Th, Frmpd4, Prr18, Ces5a, Bsn, Larp7-ps, Kcnk9, Kcnk2, Nmnat2, Rab15, C4b, Kcnt1, Rapgef2, Abcc12, Akap5, Mef2a, Kcnj4, Vwa7, Hcn2,
Adamtsl4, Amhr2, Cox4i2, Ark2c, Pbx3, Fndc9, Myt1l, Echdc1, Jph4, Gjc3, Chrdl1, Snph, Kit, Git1, Kcnc1, Map3k14, Mal2, Kcnj10, Mcam, Ppp2r2a, Tiparp, Per1, Epop, Vsnl1, Igsf8,
Chgb, Rab3ip, Iqgap2, Frmd5, Inf2, Cdhr1, Slc35f3, Smim1, Krt9, Syndig1l, Slk, Slc14a1, Palm, Myh7, Pnpla1, Pik3c2b, Lrif1, Synj2, Chst2, Kcnq5, Osbpl8, Reep1, Fbxw7, Neto2, Ppp1r9a,
Ppp1r1a, Pde10a, Col19a1, Dock3, Prrt1, Agfg2, Sncb, Fstl4, Lcn2, Ric8b, Mocos, Rap2b, Grik3, Dgkg, Slc8a3, Tmem100, Vwa1, Thrsp, Smim3, Kcnj11, Igfbp4, Atl2, Kcnh1, Cit, St3gal5,
Fcho1, Cd4, Dusp14, Fibp, Cacnb1, Cobl, Agt, Camk4, Cdh9, Tacr1, Pcdh7, Cdc42ep3, Ankrd13b, Galnt14, Rgs7bp, Ptprz1, Inpp5j, Mrtfa, Kank4, Ap1ar, Fastkd5, Skil, Ank1, Epha8, Elapor1,
Ppp3r1, Zbtb7a, Scn1a, Plau, Nlrp10, Cdk5r2, Macrod2, Ank3, Rnf157, Wipf1, Phactr1, Add1, Serpina9, Psd, Dnm1, Kcnmb4, Aldh1l2, Sh2d5, Cldn11, Gabrb2, Mmp16, Tmem132d, Klf16, Marchf11, Smad7,
Arhgap20, Ano3, Ror1, Rundc3a, Celf3, Nrip1, Elmo1, Dgkb, Batf2, Kcnip1, Cpne4, Gucy1a1, Egr2, Myo1b, Secisbp2l, Gdnf, Adprhl1, Plekha6, Prokr2, St13, Kalrn, Trpc6, Pcbp3, Drd2, Gria1,
Ttc3, St18, Msmo1, Erbb4, Dpp10, Etv1, Avpr1a, Jph1, Sik2, Nckap1l, Olfm1, Ppp3ca, Oxr1, Mast3, Myh7b, Pja2, Mafa, Drd1, Cntnap1, Dusp1, Ypel2, Hras, Nr1d1, Sgk1, Nptxr,
Fscn1, Vegfa, Elovl4, Camk1d, Gphn, Insyn2a, Bmp15, Dnm3, Adam22, Tdrp, Fbln5, Nckap1, Arhgef9, Pdzd2, Acan, Asic1, Smarcd1, Zdhhc22, Fa2h, Gpr139, Rapgefl1, Cdh8, Scoc, Dhcr24, Rgs11,
Bmp2, Lpgat1, Pde8a, Rap1gap, Lynx1, Gpx6, Dock10, Ajm1, Chn1, Slit3, Pacs1, Itga11, Lhx6, Unc13a, U2surp, Tgfa, Glra1, Ccnyl1, Abcc8, Erbin, Sptbn2, Mark1, Dagla, Camkk2, Tshb,
Sorcs1, Foxp1, Pitpnm3, Tspan2, Prkca, Stk32a, Il33, Klk8, Cacna2d3, Ifitm10, Kirrel3, Dusp7, Extl1, Mbnl2, Lrp1b, Shank3, Pstpip2, Tmem278, Plk2, Nptn, Crybg3, Cap1, Abi3bp, Arhgef2, Ccl7,
Cntn3, Lrrtm2, Srgap1, Adamtsl3, Grm3, Lmtk2, Nap1l1, Inhba, Gna14, Paqr9, Enc1, Plekhg5, Oxgr1, Prmt8, Slc9a1, Sh3rf2, Eef1a2, Unc13c, Akt2, Rgs2, Kctd17, Rfc5, Cacnb3, Kdm7a, Lss,
Neto1, Tex10, Cracdl, Hpcal4, Chrm1, Plcxd3, Egfl6, Efnb3, B3galt1, Ttll7, Lin7b, S1pr3, Map3k13, Fdft1, Zbtb11, Foxp2, Sbsn, Tlnrd1, Synpo2, Chst15, Upb1, Scn1b, Dok4, Rtkn2, Elfn1,
Rock2, Rab3b, Dclk1, Doc2b, Parp3, Sh3gl3, Slc24a4, Map3k12, Srp19, Plekhh1, P4ha1, Vgf, Fcgr2b, Kcnq2, Mettl14, Adra2c, Phf24, Tacr3, Nr4a3, Zfhx2, Mrps6, Hpf1, Srpk1, Gdf15, Celf5,
Adarb2, Rnf169, Fam135b, Dlgap3, Idi1-ps1, Lrrn2, Bhlhe41, Spred2, Plxna2, Brsk1, Cacng4, Gdf10, Rnf150, Mapk8ip1, Klf10, Grm5, Fut8, Cnst, Ing2, Dclk3, Sstr4, Mxi1, Pacs2, Rtn4rl1, Esyt3,
Sgca, Ccdc92, Lrrtm1, Ppp1r7, St8sia6, Coch, Pitpnm2, Stard4, Tnik, Ufsp1, Egr4, Phospho1, Map1a, Sgtb, Acvr1, Tacc1, Hbegf, Mgat5b, Ankrd35, Scg2, Fgf3, Vipr1, Klk6, Tuba8, Sec14l1,
Rflnb, St8sia3, Apod, Clstn2, Fam131b, Brinp1, Penk, Ppp1r16b, Kcnh3, Mxra7, Arl15, Ywhah, Sprr1a, Synpo, Obscn, Ndrg1, Sntb2, Tet3, Hmox1, Hecw1, Prrt3, Slc16a6, Dnajb5, Garem1, Rragd,
Parm1, Tgm1, Litaf, Rbms1, Rasgrf1, Ube2ql1, Kcnj6, Myrf, Chrna4, Arpp19, Slx4ip, Ube2g1, Lmo7, Hrk, Sv2c, Zmat4, Plcl1, Hnrnpd, Hrh3, Cacng3, Gas7, Padi2, Cpne7, Lmo3, Nrxn3,
Timp1, Tob1, Wwp1, Shisa7, Oga, Fdps, Galntl6, Mbp, Zcwpw1, Moxd1, Nsf, Ccno, Ccdc88c, Nos1, Pcsk2, Robo2, Kcna1, Kcnma1, Gpr3, Fkbp1a, Fos, Agap2, Itgam, Grin2a, Cdk17,
Asap1

Gene list: Genes Down-Regulated In The Astrocytes Of R6/2 Mice Vs WT At 2 Month Old GSE124846
Study: GSE124846
